Set: Digitoxin_SW 1088
Species: Homo sapiens
Database: Harmonizome dataset Tahoe Therapeutics Tahoe 100M Perturbation Atlas
Description: Digitoxin perturbation in SW 1088 cell line (Tahoe Therapeutics)
Set type: drug perturbation
Association: gene-drug perturbation associations by differential expression of gene following drug perturbation
Measurement: gene expression by RNA-seq

Increased expression (100):
- COL6A3 (collagen type VI alpha 3 chain)
- MT2A (metallothionein 2A)
- TMSB10 (thymosin beta 10)
- UBC (ubiquitin C)
- SOD2 (superoxide dismutase 2)
- FAM13A (family with sequence similarity 13 member A)
- CXCL8 (C-X-C motif chemokine ligand 8)
- STC1 (stanniocalcin 1)
- TRIO (trio Rho guanine nucleotide exchange factor)
- PTMA (prothymosin alpha)
- HYCC1 (hyccin PI4KA lipid kinase complex subunit 1)
- SDC4 (syndecan 4)
- SPAG9 (sperm associated antigen 9)
- ELL2 (elongation factor for RNA polymerase II 2)
- ERRFI1 (ERBB receptor feedback inhibitor 1)
- NAMPT (nicotinamide phosphoribosyltransferase)
- COL1A1 (collagen type I alpha 1 chain)
- CALU (calumenin)
- ARL6IP1 (ARL6 interacting reticulophagy regulator 1)
- ARRDC3 (arrestin domain containing 3)
- ATP13A3 (ATPase 13A3)
- CADM1 (cell adhesion molecule 1)
- ETS1 (ETS proto-oncogene 1, transcription factor)
- MKLN1 (muskelin 1)
- ITGB1 (integrin subunit beta 1)
- SLC25A37 (solute carrier family 25 member 37)
- ANLN (anillin, actin binding protein)
- MYH9 (myosin heavy chain 9)
- INSIG1 (insulin induced gene 1)
- HNRNPA2B1 (heterogeneous nuclear ribonucleoprotein A2/B1)
- AHNAK (AHNAK nucleoprotein)
- B2M (beta-2-microglobulin)
- ERO1A (endoplasmic reticulum oxidoreductase 1 alpha)
- GBE1 (1,4-alpha-glucan branching enzyme 1)
- PDIA3 (protein disulfide isomerase family A member 3)
- RNF145 (ring finger protein 145)
- ITGA5 (integrin subunit alpha 5)
- RBM25 (RNA binding motif protein 25)
- JUN (Jun proto-oncogene, AP-1 transcription factor subunit)
- TOP2A (DNA topoisomerase II alpha)
- MED13L (mediator complex subunit 13L)
- SETD5 (SET domain containing 5)
- HSP90AA1 (heat shock protein 90 alpha family class A member 1)
- PABPC1 (poly(A) binding protein cytoplasmic 1)
- KDM3A (lysine demethylase 3A)
- PAG1 (phosphoprotein membrane anchor with glycosphingolipid microdomains 1)
- EEF2 (eukaryotic translation elongation factor 2)
- CD44 (CD44 molecule (IN blood group))
- MATR3 (matrin 3)
- MT1X (metallothionein 1X)
- EIF1 (eukaryotic translation initiation factor 1)
- DSCAM (DS cell adhesion molecule)
- YBX1 (Y-box binding protein 1)
- IL6 (interleukin 6)
- SMAD3 (SMAD family member 3)
- HNRNPH1 (heterogeneous nuclear ribonucleoprotein H1)
- NUP58 (nucleoporin 58)
- DNAJC5 (DnaJ heat shock protein family (Hsp40) member C5)
- FTH1 (ferritin heavy chain 1)
- PPP1R15A (protein phosphatase 1 regulatory subunit 15A)
- ENO1 (enolase 1)
- HIF1A (hypoxia inducible factor 1 subunit alpha)
- PDPK1 (3-phosphoinositide dependent protein kinase 1)
- HNRNPDL (heterogeneous nuclear ribonucleoprotein D like)
- SPTBN1 (spectrin beta, non-erythrocytic 1)
- MAP3K5 (mitogen-activated protein kinase kinase kinase 5)
- HMGB2 (high mobility group box 2)
- FNIP1 (folliculin interacting protein 1)
- ARID4B (AT-rich interaction domain 4B)
- TNIP1 (TNFAIP3 interacting protein 1)
- DDIT4 (DNA damage inducible transcript 4)
- PDIA6 (protein disulfide isomerase family A member 6)
- NIPBL (NIPBL cohesin loading factor)
- DYRK1A (dual specificity tyrosine phosphorylation regulated kinase 1A)
- CALM2 (calmodulin 2)
- VIM (vimentin)
- NR3C1 (nuclear receptor subfamily 3 group C member 1)
- ITGAV (integrin subunit alpha V)
- RNF24 (ring finger protein 24)
- FLNA (filamin A)
- CDC27 (cell division cycle 27)
- MACF1 (microtubule actin crosslinking factor 1)
- OGA (O-GlcNAcase)
- PAN3 (poly(A) specific ribonuclease subunit PAN3)
- APP (amyloid beta precursor protein)
- ASH1L (ASH1 like histone lysine methyltransferase)
- RLF (RLF zinc finger)
- THBS1 (thrombospondin 1)
- CUL3 (cullin 3)
- ESYT2 (extended synaptotagmin 2)
- RICTOR (RPTOR independent companion of MTOR complex 2)
- HIPK2 (homeodomain interacting protein kinase 2)
- DDX3X (DEAD-box helicase 3 X-linked)
- UGCG (UDP-glucose ceramide glucosyltransferase)
- ZNF207 (zinc finger protein 207)
- HSP90AB1 (heat shock protein 90 alpha family class B member 1)
- SRRM1 (serine and arginine repetitive matrix 1)
- SLC16A1 (solute carrier family 16 member 1)
- PUM2 (pumilio RNA binding family member 2)
- HOOK2 (hook microtubule tethering protein 2)

Decreased expression (100):
- GAPDH (glyceraldehyde-3-phosphate dehydrogenase)
- TGFBI (transforming growth factor beta induced)
- FN1 (fibronectin 1)
- PSD3 (pleckstrin and Sec7 domain containing 3)
- TIMP3 (TIMP metallopeptidase inhibitor 3)
- SERPINE1 (serpin family E member 1)
- TMEM158 (transmembrane protein 158)
- LRRFIP1 (LRR binding FLII interacting protein 1)
- VDAC1 (voltage dependent anion channel 1)
- GOLGB1 (golgin B1)
- HM13 (histocompatibility minor 13)
- HMGA2 (high mobility group AT-hook 2)
- RAD51B (RAD51 paralog B)
- GFPT1 (glutamine--fructose-6-phosphate transaminase 1)
- RPL35A (ribosomal protein L35a)
- PDIA5 (protein disulfide isomerase family A member 5)
- CCNI (cyclin I)
- SLC8A1 (solute carrier family 8 member A1)
- GFPT2 (glutamine--fructose-6-phosphate transaminase 2)
- ACTN1 (actinin alpha 1)
- SMYD3 (SET and MYND domain containing 3)
- TPM4 (tropomyosin 4)
- LGALS1 (galectin 1)
- PPDPF (pancreatic progenitor cell differentiation and proliferation factor)
- RALY (RALY heterogeneous nuclear ribonucleoprotein)
- ZKSCAN1 (zinc finger with KRAB and SCAN domains 1)
- TNNC1 (troponin C1, slow skeletal and cardiac type)
- RPL34 (ribosomal protein L34)
- FHIT (fragile histidine triad diadenosine triphosphatase)
- TTC17 (tetratricopeptide repeat domain 17)
- RRBP1 (ribosome binding protein 1)
- IFIT2 (interferon induced protein with tetratricopeptide repeats 2)
- AK1 (adenylate kinase 1)
- RPS14 (ribosomal protein S14)
- ZSWIM6 (zinc finger SWIM-type containing 6)
- AP3B1 (adaptor related protein complex 3 subunit beta 1)
- H3-3B (H3.3 histone B)
- MAGED1 (MAGE family member D1)
- MAP4 (microtubule associated protein 4)
- ECE1 (endothelin converting enzyme 1)
- PTGES2 (prostaglandin E synthase 2)
- SEMA3A (semaphorin 3A)
- ZRANB2 (zinc finger RANBP2-type containing 2)
- PAPSS2 (3'-phosphoadenosine 5'-phosphosulfate synthase 2)
- ITGB3BP (integrin subunit beta 3 binding protein)
- COG6 (component of oligomeric golgi complex 6)
- ROBO1 (roundabout guidance receptor 1)
- AFF3 (ALF transcription elongation factor 3)
- GOLIM4 (golgi integral membrane protein 4)
- TGFB1 (transforming growth factor beta 1)
- SKAP2 (src kinase associated phosphoprotein 2)
- RPS21 (ribosomal protein S21)
- EXOC4 (exocyst complex component 4)
- WWOX (WW domain containing oxidoreductase)
- ZMYND8 (zinc finger MYND-type containing 8)
- SP100 (SP100 nuclear body protein)
- TRPC1 (transient receptor potential cation channel subfamily C member 1)
- IMMP2L (inner mitochondrial membrane peptidase subunit 2)
- PLD3 (phospholipase D family member 3)
- HERPUD1 (homocysteine inducible ER protein with ubiquitin like domain 1)
- ACTG1 (actin gamma 1)
- BLZF1 (basic leucine zipper nuclear factor 1)
- RARS1 (arginyl-tRNA synthetase 1)
- SLC12A2 (solute carrier family 12 member 2)
- TFDP2 (transcription factor Dp-2)
- DDX50 (DExD-box helicase 50)
- TTC3 (tetratricopeptide repeat domain 3)
- MAML3 (mastermind like transcriptional coactivator 3)
- PRRC1 (proline rich coiled-coil 1)
- TNRC6B (trinucleotide repeat containing adaptor 6B)
- KPNB1 (karyopherin subunit beta 1)
- CSMD2 (CUB and Sushi multiple domains 2)
- PFN1 (profilin 1)
- TPT1 (tumor protein, translationally-controlled 1)
- CST3 (cystatin C)
- SELENOS (selenoprotein S)
- DNAH11 (dynein axonemal heavy chain 11)
- GSK3B (glycogen synthase kinase 3 beta)
- ZBTB20 (zinc finger and BTB domain containing 20)
- MLLT3 (MLLT3 super elongation complex subunit)
- PROC (protein C, inactivator of coagulation factors Va and VIIIa)
- FBXL20 (F-box and leucine rich repeat protein 20)
- YIPF5 (Yip1 domain family member 5)
- KCNE4 (potassium voltage-gated channel subfamily E regulatory subunit 4)
- RPL37 (ribosomal protein L37)
- NALF1 (NALCN channel auxiliary factor 1)
- DMXL1 (Dmx like 1)
- ANKIB1 (ankyrin repeat and IBR domain containing 1)
- ATG12 (autophagy related 12)
- HDAC8 (histone deacetylase 8)
- UGDH (UDP-glucose 6-dehydrogenase)
- CWF19L2 (CWF19 like cell cycle control factor 2)
- ELP4 (elongator acetyltransferase complex subunit 4)
- DSTN (destrin, actin depolymerizing factor)
- EIF5B (eukaryotic translation initiation factor 5B)
- SSR2 (signal sequence receptor subunit 2)
- KAT6B (lysine acetyltransferase 6B)
- DLGAP4 (DLG associated protein 4)
- SCFD1 (sec1 family domain containing 1)
- HSPA5 (heat shock protein family A (Hsp70) member 5)
